LJP006 HME1 24H-BI-2536-10
Homo sapiens, Enrichr library LINCS L1000 Chem Pert

Set type: genes differentially expressed after treatment with a drug or compound
Resource: https://clue.io/

Up-regulated or higher (127):
LGALS4, ISG15, RNASET2, EZR, GPNMB, AKR1B10, CHI3L1, TXNRD1, EPHX1, MPP1, PIP5K1B, HHEX, CACNA2D2, POR, ALDOB, RRAGD, NQO1, TRIB2, SAT1, ALDOC, IFI27, G6PD, HMOX1, GPR137B, ALDOA,
RTN3, MMP1, ORM1, MATN2, IFI6, CYP51A1, H1-2, WASHC4, DAG1, GATM, TMEM45A, NPTX2, MOSPD1, SFRP1, MAPRE2, DUSP4, TOB1, KIF2C, DRAP1, BNIP3L, GPRC5A, ENO2, IDI1, CADM1, TUBB2B,
HSPA6, PLPP3, MAN1A1, CD24, FTH1, CTSB, PAPSS1, H2AC6, RBP1, SCGB2A1, OLFM4, SERPINA5, GULP1, NEU1, AKR1C1, PEG10, NDRG1, GSTM3, S100A7, CTH, ATF3, RHOB, HMGCR, ATP2A3, INSM1,
AOPEP, PRKAR2B, NDRG4, PLK2, GMPR, PROM1, NEAT1, BTG1, MAGEA3, PEX11A, RBM6, F2RL1, ALDH2, SLC25A4, IFIT1, DNAJC6, CLU, H2BC12, CDC42BPA, INSIG1, ASCL1, VAT1, LSS, CALCA, BRD2,
CXCR4, SNAP25, SQLE, CPA3, H2BC5, H3C10, OGA, CCDC85B, MAGEA6, MX1, PCDH9, CDKN1A, TFRC, MARCKSL1, SQSTM1, MLF1, BEX1, ITPRID2, H2BC21, VNN1, H2BC8, SCD, SPP1, ARL8B, KDM3A,
STXBP1, NCAM1

Down-regulated or lower (119):
- ACTA2 (actin alpha 2, smooth muscle)
- ANP32E (acidic nuclear phosphoprotein 32 family member E)
- ANXA1 (annexin A1)
- AQP3 (aquaporin 3 (Gill blood group))
- ARHGDIB (Rho GDP dissociation inhibitor beta)
- ATF1 (activating transcription factor 1)
- AZGP1 (alpha-2-glycoprotein 1, zinc-binding)
- BAG3 (BAG cochaperone 3)
- BASP1 (brain abundant membrane attached signal protein 1)
- BEX3 (brain expressed X-linked 3)
- CBR3 (carbonyl reductase 3)
- CCNA2 (cyclin A2)
- CCNB2 (cyclin B2)
- CCND2 (cyclin D2)
- CCR7 (C-C motif chemokine receptor 7)
- CD36 (CD36 molecule (CD36 blood group))
- CD69 (CD69 molecule)
- CDH3 (cadherin 3)
- CDH6 (cadherin 6)
- COL1A1 (collagen type I alpha 1 chain)
- COL3A1 (collagen type III alpha 1 chain)
- COL4A1 (collagen type IV alpha 1 chain)
- COL4A2 (collagen type IV alpha 2 chain)
- COL5A2 (collagen type V alpha 2 chain)
- CRYBG1 (crystallin beta-gamma domain containing 1)
- CSTA (cystatin A)
- CTSG (cathepsin G)
- CX3CL1 (C-X3-C motif chemokine ligand 1)
- CXCL13 (C-X-C motif chemokine ligand 13)
- CXCL14 (C-X-C motif chemokine ligand 14)
- EFS (embryonal Fyn-associated substrate)
- FAS (Fas cell surface death receptor)
- FKBP11 (FKBP prolyl isomerase 11)
- FOXM1 (forkhead box M1)
- GBP1 (guanylate binding protein 1)
- GGCT (gamma-glutamylcyclotransferase)
- GINS1 (GINS complex subunit 1)
- GLIPR1 (GLI pathogenesis related 1)
- HDDC2 (HD domain containing 2)
- HMGA2 (high mobility group AT-hook 2)
- HOPX (HOP homeobox)
- HSPB1 (heat shock protein family B (small) member 1)
- IARS1 (isoleucyl-tRNA synthetase 1)
- IFI16 (interferon gamma inducible protein 16)
- IGFBP2 (insulin like growth factor binding protein 2)
- IGFBP7 (insulin like growth factor binding protein 7)
- IL1B (interleukin 1 beta)
- ITM2A (integral membrane protein 2A)
- JADE2 (jade family PHD finger 2)
- KIF20A (kinesin family member 20A)
- KPNB1 (karyopherin subunit beta 1)
- KRT17 (keratin 17)
- KRT18 (keratin 18)
- LAMC1 (laminin subunit gamma 1)
- LOX (lysyl oxidase)
- LSM3 (LSM3 homolog, U6 small nuclear RNA and mRNA degradation associated)
- LSM5 (LSM5 homolog, U6 small nuclear RNA and mRNA degradation associated)
- MAP7 (microtubule associated protein 7)
- MCM5 (minichromosome maintenance complex component 5)
- MICALL1 (MICAL like 1)
- MRPL15 (mitochondrial ribosomal protein L15)
- MRPL23 (mitochondrial ribosomal protein L23)
- MRPL3 (mitochondrial ribosomal protein L3)
- MRPL9 (mitochondrial ribosomal protein L9)
- MYOF (myoferlin)
- NIBAN1 (niban apoptosis regulator 1)
- NME4 (NME/NM23 nucleoside diphosphate kinase 4)
- NMI (N-myc and STAT interactor)
- NNMT (nicotinamide N-methyltransferase)
- NNT (nicotinamide nucleotide transhydrogenase)
- NUCB2 (nucleobindin 2)
- PCLAF (PCNA clamp associated factor)
- PCOLCE (procollagen C-endopeptidase enhancer)
- PDGFC (platelet derived growth factor C)
- PHACTR2 (phosphatase and actin regulator 2)
- PIGP (phosphatidylinositol glycan anchor biosynthesis class P)
- PLAAT4 (phospholipase A and acyltransferase 4)
- POSTN (periostin)
- PRKCH (protein kinase C eta)
- PRSS23 (serine protease 23)
- PSMB8 (proteasome 20S subunit beta 8)
- PSMB9 (proteasome 20S subunit beta 9)
- PTX3 (pentraxin 3)
- PYCR1 (pyrroline-5-carboxylate reductase 1)
- RAD23B (RAD23 nucleotide excision repair protein B)
- RBPMS (RNA binding protein, mRNA processing factor)
- RCN1 (reticulocalbin 1)
- REXO2 (RNA exonuclease 2)
- RFTN1 (raftlin, lipid raft linker 1)
- RNH1 (ribonuclease/angiogenin inhibitor 1)
- RPS11 (ribosomal protein S11)
- RRM1 (ribonucleotide reductase catalytic subunit M1)
- SCEL (sciellin)
- SERPINA1 (serpin family A member 1)
- SERPINH1 (serpin family H member 1)
- SLC2A10 (solute carrier family 2 member 10)
- SNRPD1 (small nuclear ribonucleoprotein D1 polypeptide)
- SNRPE (small nuclear ribonucleoprotein polypeptide E)
- SNRPF (small nuclear ribonucleoprotein polypeptide F)
- SORBS3 (sorbin and SH3 domain containing 3)
- SPARC (secreted protein acidic and cysteine rich)
- SRPX2 (sushi repeat containing protein X-linked 2)
- SULF1 (sulfatase 1)
- TACSTD2 (tumor associated calcium signal transducer 2)
- TAGLN2 (transgelin 2)
- TARP (TCR gamma alternate reading frame protein)
- THBS1 (thrombospondin 1)
- THBS2 (thrombospondin 2)
- TIMM9 (translocase of inner mitochondrial membrane 9)
- TNC (tenascin C)
- TNS3 (tensin 3)
- TSPAN4 (tetraspanin 4)
- VCAM1 (vascular cell adhesion molecule 1)
- VCAN (versican)
- WARS1 (tryptophanyl-tRNA synthetase 1)
- WNT5A (Wnt family member 5A)
- YBX3 (Y-box binding protein 3)
- ZNF512B (zinc finger protein 512B)
- ZWINT (ZW10 interacting kinetochore protein)
